Gene set: LJP009 HT29 24H-CGP-60474-0.37
Species: Homo sapiens
Database: Enrichr library LINCS L1000 Chem Pert
Set type: genes differentially expressed after treatment with a drug or compound
Resource: https://clue.io/

Up-regulated or higher (87):
ADARB1, ADGRF5, ADIRF, ANO1, APLP2, APOLD1, ATF3, ATP6V0B, BTK, C2, CALD1, CCL13, CCL18, CCL4, CCN1, CCN2, CD55, CDKN2C, CES1, CHAC1, CLDN10, CLU, COL10A1, COL11A1, COL5A2,
COL9A3, COLEC12, CTSL, CTSV, CYFIP2, DNAJC12, DST, EGFL6, EGR1, ELMO1, F13A1, FBP1, FGFR3, FOLR1, FOS, FOSB, FRY, GAA, GADD45B, GATM, GLUL, GPM6A, GPNMB, IFI6, INHBA,
LAMP3, LAPTM4B, MCOLN1, MFSD1, MMP19, MPP1, NETO2, NR4A1, NR4A2, PAK6, PAN2, PDK4, PDP1, PLAU, PPT1, PROS1, RAB2A, REL, SAT1, SELENOP, SERPINA5, SF1, SFTPC, SMYD3, SNAP25,
STC1, SYT1, TMSB15A, TPP1, TREM1, TSPAN7, TYROBP, UST, VSNL1, WLS, ZDHHC11, ZNF331

Down-regulated or lower (59):
PUF60, TUBA4A, CDC20, GPX3, TM9SF3, YBX3, UNG, HOXA10, UGT2B17, XBP1, LARP4B, CEACAM1, CLTC, GABRP, MED1, RNPS1, KRT19, ATP1B1, AKR1B10, PCLAF, IGHM, AKR1C1, HSPA8, C3, IDI1,
AMD1, CD164, LOC100505650, PCNA, COA3, JUND, KLK11, AKR1C2, CXCL5, CEBPB, NOP56, ENOPH1, POU2AF1, CD24, S100P, CA12, CCNB2, CCNA2, TLE1, H2AX, MKNK2, LTF, CX3CR1, MCAM, MYC,
JCHAIN, ZFP36L1, HPGD, LASP1, HMGCS1, ITGB1BP1, KRT23, BHLHE41, VCAN
